Perturbed factor: Twist1 (DataSet_11_244)
Species: Mus musculus
Database: KnockTF
Method: differential expression after knockdown or knockout of a transcription factor or cofactor; direction is not given

Most changed genes, in the source's order (200):
Cgref1, Lhfp, Fkbp10, Kdelr3, Adamts2, Fmod, Slc36a2, Mfap5, Smoc2, Smpd3, Cdh11, Olfml2b, Postn, Fbln7, Kng1, Agt, Col22a1, Esm1, Dpep1, Dmp1, Gxylt2, Aldh1a2, Sp7, Kng2, Lipc,
Col6a3, Dpt, Cpxm1, Pcolce2, Col4a1, Insc, Spon2, Ltbp3, Srpx, Kcnk1, Cyp1b1, Gpm6b, Vstm4, Lamb2, Vldlr, Snai2, Aebp1, Bmp3, Gprc5c, Fxyd6, Scarf2, Wnt4, Shc2, Sgce, Cdc42ep1,
Kitl, Tspan15, Sema3b, Cdh2, Ak1, Ndrg4, Efemp1, Nfib, Lrrn4cl, Antxr1, Pard6g, Prrx1, Ube2e2, Dkk3, Shisa4, Ptn, Bicc1, Emp2, Mrc2, Gpr153, Epas1, Unc5b, Plcd1, Gfpt2, Tbx2,
Ndn, Lzts2, Fkbp14, Thbs2, Tmem98, Efs, Pdgfd, Fndc1, Ms4a4d, Efnb1, Cacnb3, Adamts5, Phex, Cdr2l, Ccl11, Rhbdf1, Col9a3, Abca8a, Rora, Gpc4, Chrdl1, Lysmd2, Amotl1, Dlx3, Dmpk,
Lpar3, Nsg1, Dlx5, Col24a1, Il34, Fat1, Lrrc17, Ano1, Lurap1l, Slc13a5, Fmo1, Nkd2, Myo1b, Scara5, AU021092, B3gnt9, Cygb, Podxl2, Porcn, Fez1, Podnl1, Adam12, Itga11, Fndc4, Nav1,
Papss2, Sftpa1, Mfap4, Itgbl1, Heyl, A2m, Mamdc2, Lamb1, Hspg2, Fam78b, Mmp3, Slc8a3, Mmp16, Olfml2a, Egfr, Pcbp4, Inmt, Hspb8, Rhbdl2, Scrn1, Plat, Gdf10, Pamr1, Procr, Mme,
Tgfb3, Cdh15, Lmo7, Dync1i1, Twist1, Adcy2, Cd99l2, Angptl1, Trim2, Sfrp2, Thbs3, Zbtb7c, Zdhhc1, Pkd2, Osbpl5, Aldh3a1, Sorbs2, Cd276, Grb10, Tspan11, Ptx3, Ism1, Sema3d, Slc22a17, Ralgds,
Slc2a10, Osr1, Col9a2, Pcdh18, Synpo, Panx3, Farp2, Boc, Dnm1, Thsd4, Pde1a, Pgf, Chst14, Rspo3, Iigp1c, 9130024F11Rik, Nrbp2, Nicn1, Fgfrl1, Ptgfr, Pcdh7, Rbp4, Prrx2, Frzb, Adamtsl5
